Organism: Homo sapiens
Source: Enrichr library LINCS L1000 Chem Pert
Set type: genes differentially expressed after treatment with a drug or compound
Resource: https://clue.io/

Up-regulated or higher (35):
- BGN (biglycan)
- CARMIL1 (capping protein regulator and myosin 1 linker 1)
- CCN2 (cellular communication network factor 2)
- CDKN1A (cyclin dependent kinase inhibitor 1A)
- CEACAM5 (CEA cell adhesion molecule 5)
- CTSZ (cathepsin Z)
- DCLK1 (doublecortin like kinase 1)
- DDX3Y (DEAD-box helicase 3 Y-linked)
- ECM2 (extracellular matrix protein 2)
- EMP1 (epithelial membrane protein 1)
- FAS (Fas cell surface death receptor)
- FKBP14 (FKBP prolyl isomerase 14)
- FOSL1 (FOS like 1, AP-1 transcription factor subunit)
- GADD45A (growth arrest and DNA damage inducible alpha)
- GARRE1 (granule associated Rac and RHOG effector 1)
- GBP1 (guanylate binding protein 1)
- HLA-B (major histocompatibility complex, class I, B)
- IFI16 (interferon gamma inducible protein 16)
- KDM5D (lysine demethylase 5D)
- LOX (lysyl oxidase)
- MARCKS (myristoylated alanine rich protein kinase C substrate)
- MLLT11 (MLLT11 transcription factor 7 cofactor)
- NT5E (5'-nucleotidase ecto)
- PSMB8 (proteasome 20S subunit beta 8)
- PSMB9 (proteasome 20S subunit beta 9)
- PTX3 (pentraxin 3)
- RPS4Y1 (ribosomal protein S4 Y-linked 1)
- SESN1 (sestrin 1)
- SORBS2 (sorbin and SH3 domain containing 2)
- TAP1 (transporter 1, ATP binding cassette subfamily B member)
- TOB1 (transducer of ERBB2, 1)
- TPD52L1 (TPD52 like 1)
- TRIM22 (tripartite motif containing 22)
- VCAM1 (vascular cell adhesion molecule 1)
- ZMAT3 (zinc finger matrin-type 3)

Down-regulated or lower (31):
CLDN3 CTSH CXCL14 DLK1 DNM1L FCGBP GATA3 IGHM IGKV4-1 IGL IMPA2 INPP4B JCHAIN KAT6B KYNU LDOC1 LYN MGP PFKFB3 PLIN2 PLXNC1 PROM1 PRPF4 SERPINF1 SMAD3
SPP1 SPRY1 STUB1 SVIL TMEM164 XYLT1

Gene list: LJP006 MCF7 3H-mitoxantrone-0.37
